AZD1390_NCI-H2347
Homo sapiens, Harmonizome dataset Tahoe Therapeutics Tahoe 100M Perturbation Atlas

AZD1390 perturbation in NCI-H2347 cell line (Tahoe Therapeutics)

Set type: drug perturbation
Association: gene-drug perturbation associations by differential expression of gene following drug perturbation
Measurement: gene expression by RNA-seq

Increased expression (100):
- FTL (ferritin light chain)
- ACTG1 (actin gamma 1)
- GAPDH (glyceraldehyde-3-phosphate dehydrogenase)
- PABPC1 (poly(A) binding protein cytoplasmic 1)
- IGFBP3 (insulin like growth factor binding protein 3)
- RACK1 (receptor for activated C kinase 1)
- TMSB10 (thymosin beta 10)
- RPS29 (ribosomal protein S29)
- HSP90AA1 (heat shock protein 90 alpha family class A member 1)
- EEF2 (eukaryotic translation elongation factor 2)
- RPL23 (ribosomal protein L23)
- G0S2 (G0/G1 switch 2)
- HMGA1 (high mobility group AT-hook 1)
- RPS3 (ribosomal protein S3)
- RPL8 (ribosomal protein L8)
- PLAU (plasminogen activator, urokinase)
- FTH1 (ferritin heavy chain 1)
- ISG15 (ISG15 ubiquitin like modifier)
- UPP1 (uridine phosphorylase 1)
- RPL35A (ribosomal protein L35a)
- RPS19 (ribosomal protein S19)
- POTEF (POTE ankyrin domain family member F)
- RPS23 (ribosomal protein S23)
- RPL37 (ribosomal protein L37)
- RPL37A (ribosomal protein L37a)
- RPS8 (ribosomal protein S8)
- IFI27 (interferon alpha inducible protein 27)
- EIF1 (eukaryotic translation initiation factor 1)
- RPS12 (ribosomal protein S12)
- HLA-A (major histocompatibility complex, class I, A)
- RPS27 (ribosomal protein S27)
- SLC38A1 (solute carrier family 38 member 1)
- SOX4 (SRY-box transcription factor 4)
- KRT7 (keratin 7)
- VIM (vimentin)
- RPL9 (ribosomal protein L9)
- RPLP1 (ribosomal protein lateral stalk subunit P1)
- RPL31 (ribosomal protein L31)
- RPL11 (ribosomal protein L11)
- RPS17 (ribosomal protein S17)
- MT2A (metallothionein 2A)
- IFITM3 (interferon induced transmembrane protein 3)
- RPS6 (ribosomal protein S6)
- RPS14 (ribosomal protein S14)
- PPP1R15A (protein phosphatase 1 regulatory subunit 15A)
- HSP90AB1 (heat shock protein 90 alpha family class B member 1)
- B2M (beta-2-microglobulin)
- TPI1 (triosephosphate isomerase 1)
- RPL36 (ribosomal protein L36)
- NME2 (NME/NM23 nucleoside diphosphate kinase 2)
- RPLP2 (ribosomal protein lateral stalk subunit P2)
- HLA-B (major histocompatibility complex, class I, B)
- CLDN4 (claudin 4)
- ATP5F1B (ATP synthase F1 subunit beta)
- UQCRB (ubiquinol-cytochrome c reductase binding protein)
- RPS10 (ribosomal protein S10)
- RPS25 (ribosomal protein S25)
- YBX1 (Y-box binding protein 1)
- RPL30 (ribosomal protein L30)
- RPS11 (ribosomal protein S11)
- RPL27 (ribosomal protein L27)
- RPL12 (ribosomal protein L12)
- CALR (calreticulin)
- PGBD5 (piggyBac transposable element derived 5)
- CALM1 (calmodulin 1)
- PPDPF (pancreatic progenitor cell differentiation and proliferation factor)
- PLEC (plectin)
- RPS4X (ribosomal protein S4 X-linked)
- GPRC5A (G protein-coupled receptor class C group 5 member A)
- P4HB (prolyl 4-hydroxylase subunit beta)
- LOC112694756 (uncharaterized LOC112694756)
- RPL13A (ribosomal protein L13a)
- EEF1D (eukaryotic translation elongation factor 1 delta)
- ZFP36L1 (ZFP36 like 1 zinc finger CCCH-type)
- RPL28 (ribosomal protein L28)
- IFI6 (interferon alpha inducible protein 6)
- GOLGB1 (golgin B1)
- RPL19 (ribosomal protein L19)
- RPL15 (ribosomal protein L15)
- TPT1 (tumor protein, translationally-controlled 1)
- IFITM1 (interferon induced transmembrane protein 1)
- ALCAM (activated leukocyte cell adhesion molecule)
- EEF1G (eukaryotic translation elongation factor 1 gamma)
- NACA (nascent polypeptide associated complex subunit alpha)
- RPLP0 (ribosomal protein lateral stalk subunit P0)
- LOC102724023 (glutamine amidotransferase class 1 domain containing 3B)
- SRSF3 (serine and arginine rich splicing factor 3)
- SH3BGRL3 (SH3 domain binding glutamate rich protein like 3)
- HILPDA (hypoxia inducible lipid droplet associated)
- ATF4 (activating transcription factor 4)
- RPL18 (ribosomal protein L18)
- NTN4 (netrin 4)
- SQSTM1 (sequestosome 1)
- EIF5 (eukaryotic translation initiation factor 5)
- CSTB (cystatin B)
- APLP2 (amyloid beta precursor like protein 2)
- MDK (midkine)
- GRB10 (growth factor receptor bound protein 10)
- RBCK1 (RANBP2-type and C3HC4-type zinc finger containing 1)
- FOSL1 (FOS like 1, AP-1 transcription factor subunit)

Decreased expression (100):
- ASPH (aspartate beta-hydroxylase)
- FNDC3B (fibronectin type III domain containing 3B)
- ITGA2 (integrin subunit alpha 2)
- ELL2 (elongation factor for RNA polymerase II 2)
- LAMC2 (laminin subunit gamma 2)
- NAMPT (nicotinamide phosphoribosyltransferase)
- TRIO (trio Rho guanine nucleotide exchange factor)
- HSPA5 (heat shock protein family A (Hsp70) member 5)
- NPM1 (nucleophosmin 1)
- YWHAZ (tyrosine 3-monooxygenase/tryptophan 5-monooxygenase activation protein zeta)
- DCBLD2 (discoidin, CUB and LCCL domain containing 2)
- ERRFI1 (ERBB receptor feedback inhibitor 1)
- KDM3A (lysine demethylase 3A)
- PTK2 (protein tyrosine kinase 2)
- FN1 (fibronectin 1)
- NDRG1 (N-myc downstream regulated 1)
- GBE1 (1,4-alpha-glucan branching enzyme 1)
- CALM2 (calmodulin 2)
- HSP90B1 (heat shock protein 90 beta family member 1)
- DTNA (dystrobrevin alpha)
- LPP (LIM domain containing preferred translocation partner in lipoma)
- UBR5 (ubiquitin protein ligase E3 component n-recognin 5)
- HIF1A (hypoxia inducible factor 1 subunit alpha)
- RCOR1 (REST corepressor 1)
- CTNNB1 (catenin beta 1)
- GOLGA4 (golgin A4)
- PTPN12 (protein tyrosine phosphatase non-receptor type 12)
- PARD3 (par-3 family cell polarity regulator)
- PLOD2 (procollagen-lysine,2-oxoglutarate 5-dioxygenase 2)
- MARCHF6 (membrane associated ring-CH-type finger 6)
- RICTOR (RPTOR independent companion of MTOR complex 2)
- MBOAT2 (membrane bound glycerophospholipid O-acyltransferase 2)
- CLTC (clathrin heavy chain)
- TXNRD1 (thioredoxin reductase 1)
- EFNA5 (ephrin A5)
- PAPOLA (poly(A) polymerase alpha)
- DSG2 (desmoglein 2)
- CD2AP (CD2 associated protein)
- ITGB1 (integrin subunit beta 1)
- PPP2R2A (protein phosphatase 2 regulatory subunit Balpha)
- RASA2 (RAS p21 protein activator 2)
- P4HA1 (prolyl 4-hydroxylase subunit alpha 1)
- TBL1XR1 (TBL1X/Y related 1)
- TMSB4X (thymosin beta 4 X-linked)
- TENT2 (terminal nucleotidyltransferase 2)
- NEK7 (NIMA related kinase 7)
- DSCAM (DS cell adhesion molecule)
- EEF1A1 (eukaryotic translation elongation factor 1 alpha 1)
- PJA2 (praja ring finger ubiquitin ligase 2)
- SLMAP (sarcolemma associated protein)
- PPP2R5E (protein phosphatase 2 regulatory subunit B'epsilon)
- ERO1A (endoplasmic reticulum oxidoreductase 1 alpha)
- CTNNA1 (catenin alpha 1)
- ITCH (itchy E3 ubiquitin protein ligase)
- SEC31A (SEC31 homolog A, COPII component)
- MDM2 (MDM2 proto-oncogene)
- ZFAND3 (zinc finger AN1-type containing 3)
- OGA (O-GlcNAcase)
- SPAG9 (sperm associated antigen 9)
- ZFAND6 (zinc finger AN1-type containing 6)
- PTMA (prothymosin alpha)
- STAT1 (signal transducer and activator of transcription 1)
- RUNX1 (RUNX family transcription factor 1)
- IQGAP1 (IQ motif containing GTPase activating protein 1)
- KDM6A (lysine demethylase 6A)
- RBM39 (RNA binding motif protein 39)
- AP3B1 (adaptor related protein complex 3 subunit beta 1)
- CTNND1 (catenin delta 1)
- ABTB2 (ankyrin repeat and BTB domain containing 2)
- TFG (trafficking from ER to golgi regulator)
- NUMB (NUMB endocytic adaptor protein)
- KMT2C (lysine methyltransferase 2C)
- SLC5A3 (solute carrier family 5 member 3)
- STRN3 (striatin 3)
- ERBIN (erbb2 interacting protein)
- ZC3H11A (zinc finger CCCH-type containing 11A)
- ZNF292 (zinc finger protein 292)
- SUCO (SUN domain containing ossification factor)
- CDK17 (cyclin dependent kinase 17)
- MYH9 (myosin heavy chain 9)
- BBX (BBX high mobility group box domain containing)
- MYO6 (myosin VI)
- NFKBIZ (NFKB inhibitor zeta)
- RAB11FIP1 (RAB11 family interacting protein 1)
- HMGB2 (high mobility group box 2)
- ANXA2 (annexin A2)
- PPP6R3 (protein phosphatase 6 regulatory subunit 3)
- UBE2E2 (ubiquitin conjugating enzyme E2 E2)
- FAM3C (FAM3 metabolism regulating signaling molecule C)
- FCHO2 (FCH and mu domain containing endocytic adaptor 2)
- CANX (calnexin)
- RAD21 (RAD21 cohesin complex component)
- TMEM39A (transmembrane protein 39A)
- ESYT2 (extended synaptotagmin 2)
- NCKAP1 (NCK associated protein 1)
- MED13L (mediator complex subunit 13L)
- NF1 (neurofibromin 1)
- MBNL1 (muscleblind like splicing regulator 1)
- NAV2 (neuron navigator 2)
- SBF2 (SET binding factor 2)
